# BRD-A09062839_Amyleine hydrochloride_A549_6.0_h_10.0_um

Organism: Homo sapiens
Source: Harmonizome dataset LINCS L1000 CMAP Signatures of Differentially Expressed Genes for Small Molecules
Set type: small molecule perturbation
Association: gene-small molecule associations by differential expression of gene following small molecule perturbation
Measurement: gene expression by L1000 assay

Increased expression (46):
- ADIRF (adipogenesis regulatory factor)
- AQP1 (aquaporin 1 (Colton blood group))
- C3 (complement C3)
- CLIC4 (CLIC family member 4)
- COPA (coat protein complex I subunit alpha)
- CPM (carboxypeptidase M)
- CYP1B1 (cytochrome P450 family 1 subfamily B member 1)
- EFEMP1 (EGF-like fibulin extracellular matrix protein 1)
- ENO2 (enolase 2)
- ENPP2 (ectonucleotide pyrophosphatase/phosphodiesterase 2)
- EPAS1 (endothelial PAS domain protein 1)
- FCGBP (Fc gamma binding protein)
- FN1 (fibronectin 1)
- FOXO1 (forkhead box O1)
- FZD5 (frizzled class receptor 5)
- GASK1B (golgi associated kinase 1B)
- GATA2 (GATA binding protein 2)
- HSPG2 (heparan sulfate proteoglycan 2)
- ID1 (inhibitor of DNA binding 1)
- ID3 (inhibitor of DNA binding 3)
- IL13RA2 (interleukin 13 receptor subunit alpha 2)
- IRS2 (insulin receptor substrate 2)
- ITGA6 (integrin subunit alpha 6)
- MARCHF6 (membrane associated ring-CH-type finger 6)
- MMP14 (matrix metallopeptidase 14)
- NDRG1 (N-myc downstream regulated 1)
- NDRG2 (NDRG family member 2)
- NELL2 (neural EGFL like 2)
- PLEKHM1 (pleckstrin homology and RUN domain containing M1)
- PRNP (prion protein (Kanno blood group))
- PRUNE2 (prune homolog 2 with BCH domain)
- PTCH1 (patched 1)
- RAD23B (RAD23 nucleotide excision repair protein B)
- RRAS2 (RAS related 2)
- SCNN1A (sodium channel epithelial 1 subunit alpha)
- SLC16A3 (solute carrier family 16 member 3)
- SLIT2 (slit guidance ligand 2)
- SORBS2 (sorbin and SH3 domain containing 2)
- STEAP3 (STEAP3 metalloreductase)
- STOM (stomatin)
- SYBU (syntabulin)
- TCTA (T cell leukemia translocation altered)
- TGFBR2 (transforming growth factor beta receptor 2)
- TGM2 (transglutaminase 2)
- THBS1 (thrombospondin 1)
- VEGFA (vascular endothelial growth factor A)

Decreased expression (29):
- 1060P11.3
- ABI1 (abl interactor 1)
- ADD3 (adducin 3)
- ASAH1 (N-acylsphingosine amidohydrolase 1)
- BEX1 (brain expressed X-linked 1)
- BMI1 (BMI1 proto-oncogene, polycomb ring finger)
- BZW2 (basic leucine zipper and W2 domains 2)
- CDC123 (cell division cycle 123)
- COMMD3 (COMM domain containing 3)
- CYBA (cytochrome b-245 alpha chain)
- DDX3Y (DEAD-box helicase 3 Y-linked)
- DHRS2 (dehydrogenase/reductase 2)
- EPN2 (epsin 2)
- G0S2 (G0/G1 switch 2)
- GREM1 (gremlin 1, DAN family BMP antagonist)
- HSPA14 (heat shock protein family A (Hsp70) member 14)
- IDI1 (isopentenyl-diphosphate delta isomerase 1)
- IGKV4-1 (immunoglobulin kappa variable 4-1)
- LYPD1 (LY6/PLAUR domain containing 1)
- MSRB2 (methionine sulfoxide reductase B2)
- PARD3 (par-3 family cell polarity regulator)
- PROM1 (prominin 1)
- PRPF18 (pre-mRNA processing factor 18)
- RARRES1 (retinoic acid receptor responder 1)
- RRAGD (Ras related GTP binding D)
- S100A8 (S100 calcium binding protein A8)
- TFAP2A (transcription factor AP-2 alpha)
- TFF3 (trefoil factor 3)
- YME1L1 (YME1 like 1 ATPase)
